Organism: Homo sapiens
Source: Enrichr library LINCS L1000 Chem Pert
Set type: genes differentially expressed after treatment with a drug or compound
Resource: https://clue.io/

Up-regulated or higher (48):
ARL6IP1, C11orf71, SUB1, FBXL12, NOS3, DTNA, TCP10L3, UTP14A, RNF19B, CLIP1, CCL25, ARHGAP35, DGCR11, ICOS, RENBP, CARMIL1, HLF, CCDC59, ALOX5AP, NR0B1, COPS8, NPRL3, ATG3, LAP3, GOLGA2,
ARHGAP33, EN1, ADRA2B, PRCP, IGHM, NR0B2, CCHCR1, GAPDH, OR10J1, C2CD5, ARID5B, DR1, P4HA2, HNF4G, PHKB, CDC25B, ARHGEF3, CALHM2, HAVCR1, ATP11A, REG1CP, ADH5, ODR4

Down-regulated or lower (32):
ACSL5 AIMP2 AMT AMZ2 ASGR1 B4GALT7 BABAM2 BDH2 CCDC33 CCDC40 CEP135 COL10A1 COX5A CRNN DCAF6 ETHE1 ETV5 FTSJ1 GFI1B HAX1 HBB ITGB3 LINC00574 MAPKAPK5 MELK
NPBWR2 OXCT1 PMP22 PNLIPRP2 PPIG STAT5B TIMELESS

Set: CPC004 A375 6H-selamectin-10.0
